Organism: Homo sapiens
Source: Harmonizome dataset Tahoe Therapeutics Tahoe 100M Perturbation Atlas
Set type: drug perturbation
Association: gene-drug perturbation associations by differential expression of gene following drug perturbation
Measurement: gene expression by RNA-seq

Increased expression (100):
INTS6, EXT1, FNDC3B, SMAD3, ADARB1, RPL31, HSP90B1, ZSWIM6, HSPA5, RPL37A, GMDS, LARP1B, ABTB2, KDM6A, RPL35A, AGR2, ZFAND3, PDE4D, GBE1, MYH14, DNAJC3, CTNNA1, RPL13A, ERN1, CTBP2,
MCL1, RPS23, NUFIP2, RPS25, ASPH, TRIO, RPL38, ARHGAP26, FBXO11, ATXN1, EGFR, GCNT3, PDE10A, RPS12, RPS27A, FBXW7, HM13, AGAP1, SND1, NEDD4L, SNTB1, RPS17, ZHX2, HIVEP2, SLC9D1,
RPS13, ACVR1, PDIA5, LCORL, FAM107B, GRB10, GOLGB1, AEBP2, POF1B, PGM3, SLC38A2, ARIH1, ARID4B, GPR75-ASB3, HNRNPU, FMNL2, RPS8, TPT1, RABGEF1, DNHD1, RUNX1, MRTFA, RTN3, SERTAD2, LURAP1L,
HSPH1, TAF15, PTMA, MED13L, HNRNPA2B1, ERC1, HNRNPDL, TIMP2, LUC7L3, FOCAD, CHD1, PTGES2, ANKRD11, UBAP2, SAMD4A, VPS13B, GLS2, TRA2A, TLE4, SEMA4A, HNRNPH1, CATSPERB, PCCA, RPS29, TTC3

Decreased expression (100):
PABPC1, EZR, NDRG1, ITPKC, SLC12A2, GAPDH, CD55, FTL, ANXA2, PLAUR, LMO7, TXNRD1, POTEF, FTH1, FOSB, GARS1, LYZ, LOC112694756, FOS, SAMD12, TNFRSF10B, ST14, RPL18, ARL5B, NFKBIZ,
AHNAK, PARP4, KRT18, WASF2, KLF6, TM4SF4, FBXO32, ESYT2, JUP, KRT20, ACTN4, P4HA1, NECTIN2, KRT19, MYL12B, LDHA, AKAP9, RPLP0, S100A6, PATJ, ERC2, ATP1B1, DSPP, ETV6, TOP2A,
EMP1, MYADM, IQGAP1, PAN3, RPL12, TPI1, JUN, BCL2L1, GCC2, MKI67, KLF3, CENPF, LMNA, PERP, STK24, TAGLN2, BPTF, TMC5, DNM2, SLC7A1, MAL2, ELF3, PGK1, C6orf132, ACTG1,
PTBP3, PTPRF, TJP1, WWC1, RPS19, NUCKS1, B2M, TXNIP, LIPH, NBEAL1, HDLBP, YBX3, RND3, ABHD2, PTK2, DSCAM, SPINT2, LOC102724023, ATAD2, GPX2, TMEM45B, RHPN2, TMEM123, HSPD1, RNF24

Gene list: Benproperine (phosphate)_HT-29
Benproperine (phosphate) perturbation in HT-29 cell line (Tahoe Therapeutics)
